Organism: Homo sapiens
Source: Enrichr library LINCS L1000 Chem Pert
Set type: genes differentially expressed after treatment with a drug or compound
Resource: https://clue.io/

Up-regulated or higher (9):
- AOX1 (aldehyde oxidase 1)
- B4GALT3 (beta-1,4-galactosyltransferase 3)
- C5 (complement C5)
- CD63 (CD63 molecule)
- CHL1 (cell adhesion molecule L1 like)
- DHTKD1 (dehydrogenase E1 and transketolase domain containing 1)
- HHEX (hematopoietically expressed homeobox)
- PTK2B (protein tyrosine kinase 2 beta)
- TCP10L3 (t-complex 10 like 3 (pseudogene))

Down-regulated or lower (8):
- ARHGAP28 (Rho GTPase activating protein 28)
- ARHGAP35 (Rho GTPase activating protein 35)
- BNIP3 (BCL2 interacting protein 3)
- CCL17 (C-C motif chemokine ligand 17)
- GNG5 (G protein subunit gamma 5)
- KLRC3 (killer cell lectin like receptor C3)
- LGR4 (leucine rich repeat containing G protein-coupled receptor 4)
- RRP1B (ribosomal RNA processing 1B)

Set: CPC015 MCF7 6H-fluphenazine-n-2-chloroethane, dihydrochloride-10.0
